Organism: Homo sapiens
Source: Harmonizome dataset CMAP Signatures of Differentially Expressed Genes for Small Molecules
Set type: small molecule perturbation
Association: gene-small molecule associations by differential expression of gene following small molecule perturbation
Measurement: gene expression by microarray

Increased expression (98):
- A4GALT (alpha 1,4-galactosyltransferase (P1PK blood group))
- ABCG2 (ATP binding cassette subfamily G member 2 (JR blood group))
- ACACB (acetyl-CoA carboxylase beta)
- ALPG (alkaline phosphatase, germ cell)
- AP1S1 (adaptor related protein complex 1 subunit sigma 1)
- AP1S2 (adaptor related protein complex 1 subunit sigma 2)
- APOL2 (apolipoprotein L2)
- APOM (apolipoprotein M)
- ATPAF2 (ATP synthase mitochondrial F1 complex assembly factor 2)
- BAX (BCL2 associated X, apoptosis regulator)
- C1R (complement C1r)
- CASP2 (caspase 2)
- CCL20 (C-C motif chemokine ligand 20)
- CDC42EP3 (CDC42 effector protein 3)
- CDKL3 (cyclin dependent kinase like 3)
- CEP68 (centrosomal protein 68)
- CLCN3 (Cl-/H+ antiporter 3)
- COL7A1 (collagen type VII alpha 1 chain)
- CTSZ (cathepsin Z)
- CYLD (CYLD lysine 63 deubiquitinase)
- DDX6 (DEAD-box helicase 6)
- DNPEP (aspartyl aminopeptidase)
- DSTYK (dual serine/threonine and tyrosine protein kinase)
- DTX2 (deltex E3 ubiquitin ligase 2)
- EGR1 (early growth response 1)
- EIF2S2 (eukaryotic translation initiation factor 2 subunit beta)
- EMID1 (EMI domain containing 1)
- EMSY (EMSY transcriptional repressor, BRCA2 interacting)
- EPM2A (EPM2A glucan phosphatase, laforin)
- EPS8L1 (EPS8 signaling adaptor L1)
- EXOC6B (exocyst complex component 6B)
- FCF1 (FCF1 rRNA-processing protein)
- FGFR1 (fibroblast growth factor receptor 1)
- FLOT1 (flotillin 1)
- GPR17 (G protein-coupled receptor 17)
- GRIK5 (glutamate ionotropic receptor kainate type subunit 5)
- GSDMD (gasdermin D)
- GSR (glutathione-disulfide reductase)
- H2AC17 (H2A clustered histone 17)
- HAUS5 (HAUS augmin like complex subunit 5)
- HLCS (holocarboxylase synthetase)
- HOXB5 (homeobox B5)
- IFI6 (interferon alpha inducible protein 6)
- INTS7 (integrator complex subunit 7)
- ITGB5 (integrin subunit beta 5)
- JUN (Jun proto-oncogene, AP-1 transcription factor subunit)
- JUND (JunD proto-oncogene, AP-1 transcription factor subunit)
- KRT17 (keratin 17)
- LMO2 (LIM domain only 2)
- LOC81691
- LRRK1 (leucine rich repeat kinase 1)
- MAX (MYC associated transcriptional regulator X)
- MIIP (migration and invasion inhibitory protein)
- MMP16 (matrix metallopeptidase 16)
- NCOA2 (nuclear receptor coactivator 2)
- NDUFA5 (NADH:ubiquinone oxidoreductase subunit A5)
- NDUFAF5 (NADH:ubiquinone oxidoreductase complex assembly factor 5)
- NEK1 (NIMA related kinase 1)
- NFAT5 (nuclear factor of activated T cells 5)
- NKTR (natural killer cell triggering receptor)
- OR1G1 (olfactory receptor family 1 subfamily G member 1)
- PALM (paralemmin)
- PASK (PAS domain containing serine/threonine kinase)
- PEG3 (paternally expressed 3)
- PFDN6 (prefoldin subunit 6)
- PIGC (phosphatidylinositol glycan anchor biosynthesis class C)
- PLEKHB1 (pleckstrin homology domain containing B1)
- POLR1G (RNA polymerase I subunit G)
- PPP3R1 (protein phosphatase 3 regulatory subunit B, alpha)
- PPP4R3B (protein phosphatase 4 regulatory subunit 3B)
- PRDM12 (PR/SET domain 12)
- RAB11B (RAB11B, member RAS oncogene family)
- RGL1 (ral guanine nucleotide dissociation stimulator like 1)
- RHOBTB3 (Rho related BTB domain containing 3)
- RNF126 (ring finger protein 126)
- RPL23AP32 (ribosomal protein L23a pseudogene 32)
- RPS6KB1 (ribosomal protein S6 kinase B1)
- SCAPER (S-phase cyclin A associated protein in the ER)
- SEMA4G (semaphorin 4G)
- SETD2 (SET domain containing 2, histone lysine methyltransferase)
- SGF29 (SAGA complex associated factor 29)
- SH3BGR (SH3 domain binding glutamate rich protein)
- SLC4A4 (solute carrier family 4 member 4)
- SMARCA1 (SNF2 related chromatin remodeling ATPase 1)
- SMARCA4 (SWI/SNF related BAF chromatin remodeling complex subunit ATPase 4)
- SOS2 (SOS Ras/Rho guanine nucleotide exchange factor 2)
- STXBP6 (syntaxin binding protein 6)
- SUGP1 (SURP and G-patch domain containing 1)
- SULT1A2 (sulfotransferase family 1A member 2)
- TAP2 (transporter 2, ATP binding cassette subfamily B member)
- TBC1D30 (TBC1 domain family member 30)
- TEX261 (testis expressed 261)
- TLE4 (TLE family member 4, transcriptional corepressor)
- TLN2 (talin 2)
- TMEM38B (transmembrane protein 38B)
- TSPAN9 (tetraspanin 9)
- TWIST1 (twist family bHLH transcription factor 1)
- ZBTB20 (zinc finger and BTB domain containing 20)

Decreased expression (99):
- AAAS (aladin WD repeat nucleoporin)
- ADGRF1 (adhesion G protein-coupled receptor F1)
- ADPRM (ADP-ribose/CDP-alcohol diphosphatase, manganese dependent)
- ALPK1 (alpha kinase 1)
- ANG (angiogenin)
- ANKZF1 (ankyrin repeat and zinc finger peptidyl tRNA hydrolase 1)
- APOO (apolipoprotein O)
- ARRB2 (arrestin beta 2)
- ASB13 (ankyrin repeat and SOCS box containing 13)
- BCAS3 (BCAS3 microtubule associated cell migration factor)
- BMP15 (bone morphogenetic protein 15)
- BRAF (B-Raf proto-oncogene, serine/threonine kinase)
- BRIP1 (BRCA1 interacting DNA helicase 1)
- CALCOCO1 (calcium binding and coiled-coil domain 1)
- CAPN15 (calpain 15)
- CCDC85C (coiled-coil domain containing 85C)
- CCZ1B (CCZ1B vacuolar protein trafficking and biogenesis associated)
- CD70 (CD70 molecule)
- CDC37L1 (cell division cycle 37 like 1, HSP90 cochaperone)
- CDC42EP1 (CDC42 effector protein 1)
- CENPQ (centromere protein Q)
- CLCN5 (Cl-/H+ antiporter 5)
- CLK3 (CDC like kinase 3)
- COMMD10 (COMM domain containing 10)
- CRABP2 (cellular retinoic acid binding protein 2)
- CYP1A1 (cytochrome P450 family 1 subfamily A member 1)
- DBF4B (DBF4B-CDC7 kinase regulatory subunit)
- ENTPD5 (ectonucleoside triphosphate diphosphohydrolase 5)
- EPHX2 (epoxide hydrolase 2)
- EPN3 (epsin 3)
- ERF (ETS2 repressor factor)
- EVL (Enah/Vasp-like)
- GNG11 (G protein subunit gamma 11)
- GPHN (gephyrin)
- GPR176 (G protein-coupled receptor 176)
- GRWD1 (glutamate rich WD repeat containing 1)
- HOXC13 (homeobox C13)
- HSD17B14 (hydroxysteroid 17-beta dehydrogenase 14)
- HYI (hydroxypyruvate isomerase (putative))
- ICE2 (interactor of little elongation complex ELL subunit 2)
- IGFBP2 (insulin like growth factor binding protein 2)
- IL32 (interleukin 32)
- INPPL1 (inositol polyphosphate phosphatase like 1)
- ISYNA1 (inositol-3-phosphate synthase 1)
- KDM5C (lysine demethylase 5C)
- KIAA0753 (KIAA0753)
- KIZ (kizuna centrosomal protein)
- LIG4 (DNA ligase 4)
- LPAR6 (lysophosphatidic acid receptor 6)
- LZTR1 (leucine zipper like post translational regulator 1)
- MAP4K2 (mitogen-activated protein kinase kinase kinase kinase 2)
- MATN3 (matrilin 3)
- MB (myoglobin)
- MED15 (mediator complex subunit 15)
- MFGE8 (milk fat globule EGF and factor V/VIII domain containing)
- MKS1 (MKS transition zone complex subunit 1)
- MMP13 (matrix metallopeptidase 13)
- NCS1 (neuronal calcium sensor 1)
- NDE1 (nudE neurodevelopment protein 1)
- NGF (nerve growth factor)
- NPDC1 (neural proliferation, differentiation and control 1)
- NT5M (5',3'-nucleotidase, mitochondrial)
- NUDT3 (nudix hydrolase 3)
- NUPR1 (nuclear protein 1, transcriptional regulator)
- PACSIN3 (protein kinase C and casein kinase substrate in neurons 3)
- PARM1 (prostate androgen-regulated mucin-like protein 1)
- PIM2 (Pim-2 proto-oncogene, serine/threonine kinase)
- PLCD1 (phospholipase C delta 1)
- PNRC1 (proline rich nuclear receptor coactivator 1)
- POLE (DNA polymerase epsilon, catalytic subunit)
- POMT2 (protein O-mannosyltransferase 2)
- PRAME (PRAME nuclear receptor transcriptional regulator)
- RAB3A (RAB3A, member RAS oncogene family)
- RANBP17 (RAN binding protein 17)
- RNF170 (ring finger protein 170)
- RUSC2 (RUN and SH3 domain containing 2)
- SAMD9 (sterile alpha motif domain containing 9)
- SELENBP1 (selenium binding protein 1)
- SEMA3A (semaphorin 3A)
- SLC2A8 (solute carrier family 2 member 8)
- SLC39A7 (solute carrier family 39 member 7)
- SMAD7 (SMAD family member 7)
- SPSB1 (splA/ryanodine receptor domain and SOCS box containing 1)
- STAG3 (STAG3 cohesin complex component)
- TBC1D17 (TBC1 domain family member 17)
- TBX19 (T-box transcription factor 19)
- TM7SF2 (transmembrane 7 superfamily member 2)
- TM7SF3 (transmembrane 7 superfamily member 3)
- TRAIP (TRAF interacting protein)
- TREX1 (three prime repair exonuclease 1)
- TRMT2A (tRNA methyltransferase 2A)
- TRPC4AP (transient receptor potential cation channel subfamily C member 4 associated protein)
- USP18 (ubiquitin specific peptidase 18)
- VASP (vasodilator stimulated phosphoprotein)
- WDR33 (WD repeat domain 33)
- ZNF212 (zinc finger protein 212)
- ZNF254 (zinc finger protein 254)
- ZNF324 (zinc finger protein 324)
- ZNF35 (zinc finger protein 35)

Gene set: cefotaxime-2072
